Silenced gene: ATP5MC3
Species: Homo sapiens
Database: CM4AI KOLF21J CRISPRi Gene Perturbation Atlas, Harmonizome

Up-regulated genes (227):
COL17A1, PPP1R12C, ZNF716, TXLNB, ZNF662, UNC13C, CNTN3, SERF1A, LRTM2, CDH9, CPA2, CORO6, IMPG1, EMCN, B4GALNT2, PCDHAC2, ANKRD40CL, ETFRF1, ADAMTSL5, FOXN4, TEX13B, SMIM17, CTSS, LIN54, NRXN3,
DNAH12, ABCB5, TSPAN19, ANO9, A1CF, SIM1, PITPNM3, DBX2, ADGB, CARD18, ADGRE3, SPDYE5, SCML4, FRMPD1, LST1, TAS2R10, PSMA7, APLP1, SERTM1, IRX4, ZDHHC3, BCL2L10, ZGRF1, CDH17, CRYZL1,
HGD, GREM1, NMRK1, ST18, VSTM1, CD276, OR52E5, PC, TMIGD2, FIGLA, CFHR1, MYO19, ERVV-1, SLC7A4, ROBO2, GBP3, LY9, GPR26, FXYD4, RASSF6, KDM6A, ERP27, RPL37, NPHP1, CACNG2,
MINAR2, PCDHB11, TCEAL9, STAG1, ARMC5, APOC2, CGB2, CPA3, KCNJ15, MRPL48, SCGB3A1, TEX35, ALPG, GOLGA8M, PLAAT4, RS1, SMIM5, KLHL6, ATP5ME, EPHB3, CAMK2B, IL2RA, TEX36, ENDOU, MCHR2,
MAP4K5, OSR2, PLEK2, NANOS2, NXPH4, DHRS9, SLC10A6, MCC, DNAJC22, OAS3, CHCHD2, ZNF660-ZNF197, SPINK14, KLK15, ARPC1B, CLEC19A, CD47, SMPD1, KCNN4, TUBA3D, MACC1, NYX, GMDS, SCN2B, CRHR1,
KAT7, DUSP5, OPTC, HTR3C, MAU2, NDST4, LURAP1L, ZWINT, ALDH3B2, KAT6A, ANGPTL7, C11orf16, AHSG, SERPINB8, ARMH2, ADAD1, EVPLL, PRPF4, LPA, SLC39A12, CELA3B, DRC7, CIMIP3, CNTF, NRN1L,
AKAP14, DIP2A, TBX20, RHCG, ATP2C1, AGXT2, SHCBP1L, ROPN1B, POLR2F, SOWAHB, GPRASP3, CEACAM8, RNF138, NACA2, OTC, RFPL3, FGF4, LYPD5, BOD1L2, TBC1D3I, PTCD3, CEMP1, FETUB, EBF2, TRPM5,
SLC8A3, BTNL9, FGF9, ASGR2, RPS29, MLIP, MMRN1, UNC93A, HLA-DRB5, HTD2, OR56A4, PGBD1, PNMA5, CENPVL2, OR2A1, TRPV5, FNDC9, MRPS33, ZDHHC15, GATA5, GTSF1, H3C6, FOXJ2, THSD8, ARMCX3,
HIVEP2, SPMAP1, IGFL3, FGF21, IL1R1, HADH, TBC1D28, CEACAM5, CYP24A1, MAP4K4, FAM156B, INSYN2B, OR6B3, SLAMF1, CSE1L, RNASE11, ERVFRD-1, PSCA, ELOA2, IL22RA2, ZNF93, UCN, MUCL1, WIPF3, CLIC5,
RAB44, ABCA4
